# LJP006 HME1 24H-WZ-4-145-10

Organism: Homo sapiens
Source: Enrichr library LINCS L1000 Chem Pert
Set type: genes differentially expressed after treatment with a drug or compound
Resource: https://clue.io/

Up-regulated or higher (170):
RARRES2, LITAF, COL3A1, MAGEA6, GCH1, BPGM, LETMD1, MEIS1, IFITM1, ATP6V1G1, C14orf132, IFI30, CERS6, SEPTIN6, UQCRB, HSP90AB1, FOS, HSPB1, TBPL1, TNFSF10, HSPD1, ZMAT3, TYROBP, SST, CRABP1,
RASGRP1, OGA, IER5, ATP6V1E1, PPT1, ARL8B, RALA, PTCH1, BST2, HLA-DQA1, RELB, CCDC28A, PRAME, WIF1, MLLT11, CFB, COX7A2L, RRAGD, IFRD1, DUSP1, RASSF2, PEG10, GABARAPL1, PROM1, IDS,
PHF1, MICB, FZD5, SIDT2, DNAJB4, STK38L, ICAM1, XIST, EIF1B, GAGE3, IFI6, FOXO4, GRN, ZDHHC7, FXR1, RABGGTB, N4BP2L1, ATF3, CTSA, YPEL5, TUFT1, DNAJB1, CD300A, ABHD4, PPFIBP2,
HOXA5, IGBP1, LGMN, MKRN1, TICAM1, TNFAIP2, RETREG2, SLC25A36, HSPA4L, FAM117A, GADD45B, FBLN1, PLEKHA5, SMIM7, DDIT3, SULT1A1, ZNF331, CLU, WSB1, PMAIP1, NUPR1, CRYAB, MAGEA3, HSPA6, GLRX,
HMOX1, HSPA1A, NPC1, VAT1, EIF3F, H2AC25, C1orf54, PEG3, MAP1LC3B, SARAF, UBXN7, TNFRSF14, LMBRD1, EPHX1, RBP1, RYBP, SAT1, ATP1B1, LCP1, GOLT1B, MCOLN1, ZNF266, DNAJA1, RNASET2, PFDN5,
CTH, PRUNE2, FAXDC2, QPRT, OSER1, EMC3, IL15, ST13, SNHG32, CLDN10, SF3B1, NEU1, KLHL24, RIOK3, HSPH1, EIF4B, FTH1, RGS2, MAN2B1, LBH, HSPB8, GPR137B, TPST2, ZNF91, RB1CC1,
ID2, GULP1, SHFL, MXI1, EIF4A2, GAB2, ACKR3, AFF1, ATF4, UCP2, ACBD3, COX4I1, CCNB1IP1, PPP1R15A, SERINC1, SOD2, CLGN, CDKN1C, TPP1, FNBP4

Down-regulated or lower (148):
DUSP6, BUB1, CEP55, IGFBP4, THBS1, STMN1, BIRC5, TUBB4B, FAM3C, SFRP1, ARHGDIA, DLGAP5, PLAU, RRM2, TIMP3, MYBL1, FOSL1, PDE8B, TNS3, ITGB5, ENO1, PPP3CA, HPGD, ZWINT, GRIA2,
TM4SF1, SVIL, EPHA2, ITGA6, CCND2, TFDP1, TOP2A, LAMC1, FST, CDK1, TMX1, ASPM, RAD51C, FABP5, RUVBL1, F3, BOP1, PLK1, MCM4, MYOF, KRT7, KRT5, SYNCRIP, AKT1, PUS7,
SRM, HNRNPAB, IL1B, CSE1L, ARHGAP29, TFPI2, FABP4, SLCO4A1, G3BP1, S100A10, YKT6, NME1, EMP1, AURKB, PRKCA, KANK1, CAVIN1, CENPA, SPARC, MCM3, MCM10, LBR, YWHAB, CDCA3, DCK,
HNRNPA3, TACC3, INHBA, CENPF, CBFB, PAM, MKI67, MRPS12, TRAM2, WWTR1, KIF20A, EFEMP1, NUSAP1, TPX2, MRPL12, CAV1, SPC25, NCAPH, PDGFC, PLAT, TGFBR2, ABCE1, NETO2, NAV3, KIFBP,
CCNA2, KIF11, MYCBP, MET, KIF4A, TRIP13, FKBP5, SERPINB2, MYC, ELK3, HACD3, FASN, PRKDC, NRP1, PHLDA1, DPY19L1, EREG, KIF18B, PRSS23, ALCAM, AGTR1, LAMB1, POLE2, HMMR, PUF60,
LMNB2, DKK1, KIF14, TPM4, SDC1, HMGA2, PDIA4, MALL, YWHAH, FOXM1, CCNF, HJURP, G0S2, CCL19, KIF23, CAV2, PTX3, CCND1, CKS1B, MAD2L1, ASPH, SMAD3, FLNB
